Gene list: MGS1506 Murine wildtype left ventricle 3d pressure overload v basal GSE24489
Species: Mus musculus
Database: Enrichr library SysMyo Muscle Gene Sets
Study: GSE24489
Set type: genes differentially expressed in disease samples or models against controls
Resource: http://sys-myo.rhcloud.com/

Down-regulated or lower (138):
- 1110020A21Rik (RIKEN cDNA 1110020A21 gene)
- 4930481A15Rik (RIKEN cDNA 4930481A15 gene)
- 4933426K07Rik (RIKEN cDNA 4933426K07 gene)
- Abcb8 (ATP-binding cassette, sub-family B member 8)
- Abcc8 (ATP-binding cassette, sub-family C member 8)
- Acaa2 (acetyl-CoA acyltransferase 2)
- Acads (acyl-Coenzyme A dehydrogenase, short chain)
- Adam11 (a disintegrin and metallopeptidase domain 11)
- Adam6b (a disintegrin and metallopeptidase domain 6B)
- Ahdc1 (AT hook, DNA binding motif, containing 1)
- Akap8l (A kinase anchor protein 8-like)
- Akt1s1 (AKT1 substrate 1)
- Akt2 (Akt serine/threonine kinase 2)
- Alpk3 (alpha-kinase 3)
- Ankrd11 (ankyrin repeat domain 11)
- Anpep (alanyl aminopeptidase, membrane)
- Apba3 (amyloid beta precursor protein binding family A member 3)
- Aqp1 (aquaporin 1)
- Arhgap10 (Rho GTPase activating protein 10)
- Art5 (ADP-ribosyltransferase 5)
- Ascc1 (activating signal cointegrator 1 complex subunit 1)
- Atp1b2 (ATPase, Na+/K+ transporting, beta 2 polypeptide)
- Atp2a3 (ATPase, Ca++ transporting, ubiquitous)
- BC024139 (cDNA sequence BC024139)
- Bsg (basigin)
- Bzw2 (basic leucine zipper and W2 domains 2)
- C130073F10Rik (RIKEN cDNA C130073F10 gene)
- Ca4 (carbonic anhydrase 4)
- Ccdc3 (coiled-coil domain containing 3)
- Ccdc33 (coiled-coil domain containing 33)
- Ccdc97 (coiled-coil domain containing 97)
- Chrd (chordin)
- Cldn14 (claudin 14)
- Clstn1 (calsyntenin 1)
- Cracr2b (calcium release activated channel regulator 2B)
- Crybb3 (crystallin, beta B3)
- Csdc2 (cold shock domain containing C2, RNA binding)
- Ctdsp1 (CTD small phosphatase 1)
- Dcpp3 (demilune cell and parotid protein 3)
- Dctn1 (dynactin 1)
- Ddit4 (DNA-damage-inducible transcript 4)
- Dnai1 (dynein axonemal intermediate chain 1)
- Dtx3 (deltex 3, E3 ubiquitin ligase)
- Dyrk1b (dual-specificity tyrosine phosphorylation regulated kinase 1b)
- Echs1 (enoyl Coenzyme A hydratase, short chain, 1, mitochondrial)
- Eef1a2 (eukaryotic translation elongation factor 1 alpha 2)
- Efcab8 (EF-hand calcium binding domain 8)
- Epas1 (endothelial PAS domain protein 1)
- Nbl1 (NBL1, DAN family BMP antagonist)
- Ephb4 (Eph receptor B4)
- Epn1 (epsin 1)
- Eya2 (EYA transcriptional coactivator and phosphatase 2)
- Fam193b (family with sequence similarity 193, member B)
- Fkbp8 (FK506 binding protein 8)
- Gatd3a (glutamine amidotransferase like class 1 domain containing 3A)
- Gkn2 (gastrokine 2)
- Gnpat (glyceronephosphate O-acyltransferase)
- Gsk3a (glycogen synthase kinase 3 alpha)
- Gstm1 (glutathione S-transferase, mu 1)
- Hcar2 (hydroxycarboxylic acid receptor 2)
- Hspg2 (perlecan (heparan sulfate proteoglycan 2))
- Igkv4-57 (immunoglobulin kappa variable 4-57)
- Immt (inner membrane protein, mitochondrial)
- Inpp5j (inositol polyphosphate 5-phosphatase J)
- Irf2bp1 (interferon regulatory factor 2 binding protein 1)
- Irx1 (Iroquois homeobox 1)
- Bri3 (brain protein I3)
- Kcng2 (potassium voltage-gated channel, subfamily G, member 2)
- Kcnh3 (potassium voltage-gated channel, subfamily H (eag-related), member 3)
- Kcnj11 (potassium inwardly rectifying channel, subfamily J, member 11)
- Kcnk3 (potassium channel, subfamily K, member 3)
- Klc2 (kinesin light chain 2)
- Klf2 (Kruppel-like transcription factor 2 (lung))
- Klf9 (Kruppel-like transcription factor 9)
- Klhl21 (kelch-like 21)
- Lce3b (late cornified envelope 3B)
- Lrig3 (leucine-rich repeats and immunoglobulin-like domains 3)
- Ltbp4 (latent transforming growth factor beta binding protein 4)
- Man1b1 (mannosidase, alpha, class 1B, member 1)
- Map3k3 (mitogen-activated protein kinase kinase kinase 3)
- Maz (MYC-associated zinc finger protein (purine-binding transcription factor))
- Mcf2l (mcf.2 transforming sequence-like)
- Mdga1 (MAM domain containing glycosylphosphatidylinositol anchor 1)
- Mdk (midkine)
- Med16 (mediator complex subunit 16)
- Mlf2 (myeloid leukemia factor 2)
- Mmab (methylmalonic aciduria (cobalamin deficiency) cblB type homolog (human))
- Mnmip1 (manchette microtubule inner protein 1)
- Mok (MOK protein kinase)
- Mturn (maturin, neural progenitor differentiation regulator homolog (Xenopus))
- Myh11 (myosin, heavy polypeptide 11, smooth muscle)
- Nherf2 (NHERF family PDZ scaffold protein 2)
- Nle1 (notchless homolog 1)
- Nsun7 (NOL1/NOP2/Sun domain family, member 7)
- Palm (paralemmin)
- Plekhm2 (pleckstrin homology and RUN domain containing M2)
- Plin4 (perilipin 4)
- Ccn3 (cellular communication network factor 3)
- Ppp1r37 (protein phosphatase 1, regulatory subunit 37)
- Pramel27 (PRAME like 27)
- Prop1 (paired like homeodomain factor 1)
- Prss22 (serine protease 22)
- Ptms (parathymosin)
- Rab1b (RAB1B, member RAS oncogene family)
- Rab3a (RAB3A, member RAS oncogene family)
- Rap1gap (Rap1 GTPase-activating protein)
- Rasgef1b (RasGEF domain family, member 1B)
- Rtn2 (reticulon 2 (Z-band associated protein))
- S100a1 (S100 calcium binding protein A1)
- Sec14l1 (SEC14-like lipid binding 1)
- Selenow (selenoprotein W)
- Sh3glb2 (SH3-domain GRB2-like endophilin B2)
- Sirt3 (sirtuin 3)
- Slc24a3 (solute carrier family 24 (sodium/potassium/calcium exchanger), member 3)
- Slc25a28 (solute carrier family 25, member 28)
- Slc51b (solute carrier family 51, beta subunit)
- Smtn (smoothelin)
- Snrk (SNF related kinase)
- Sobp (sine oculis binding protein)
- Spata2l (spermatogenesis associated 2-like)
- Speer3 (spermatogenesis associated glutamate (E)-rich protein 3)
- Spns1 (SPNS lysolipid transporter 1, lysophospholipid)
- Spr (sepiapterin reductase)
- Stard10 (StAR related lipid transfer domain containing 10)
- Tbkbp1 (TBK1 binding protein 1)
- Tinagl1 (tubulointerstitial nephritis antigen-like 1)
- Tle5 (TLE family member 5, transcriptional modulator)
- Tmem259 (transmembrane protein 259)
- Tnxb (tenascin XB)
- Tst (thiosulfate sulfurtransferase, mitochondrial)
- Ubl7 (ubiquitin-like 7 (bone marrow stromal cell-derived))
- Ubxn6 (UBX domain protein 6)
- Uqcrc1 (ubiquinol-cytochrome c reductase core protein 1)
- Vegfb (vascular endothelial growth factor B)
- Vstm2l (V-set and transmembrane domain containing 2-like)
- Wbp1 (WW domain binding protein 1)
- Zfp358 (zinc finger protein 358)
- Zfp385a (zinc finger protein 385A)
